Pde6b rd1 mutation mouse GSE41821 sample 2985
Mus musculus, Enrichr library Gene Perturbations from GEO

Study: GSE41821
Set type: genes differentially expressed after knockdown, knockout, mutation or overexpression of the named gene
Resource: http://www.ncbi.nlm.nih.gov/geo/

Up-regulated or higher (176):
Prc1, Rpa3, Dglucy, Pbk, Cdca7l, Efcab7, Slc25a36, Ppp1r12c, Mastl, D17H6S56E-5, Etaa1, Rnf13, Defa3, G6pd2, Col5a2, Vamp8, Commd6, Usp22, Wnt8a, Mlf1, Igfbp3, Samsn1, Zfa-ps, Fos, Ccnb2,
Crabp2, Plac9, Adprm, Gsta3, Tmem100, Crlf2, Rpap2, Fcrl2, Gm5643, Cyp2j6, Amelx, Csf1r, Aard, Grp, Ttk, Ppic, Otulin, Kpna3, Nup37, Aspn, Iscu, Pbdc1, Slc11a1, Lrrc3b, Ppp1r17,
Sytl2, Lin7c, 2610524H06Rik, Gabra1, Mtx2, S100a6, Lyz2, Cyp3a13, Saa2, Col3a1, Kif20a, Gsdmc, Atraid, Anxa3, Myef2, Gsg1, Nuf2, Myo7b, Tcaf2, B2m, Myl1, Ccnb1, Triap1, Irgm1, Cdkal1,
Myo9a, Mki67, Selenop, Psma7, Arpc3, Krt18, Mylpf, Vps35, H2-D4, 2700099C18Rik, Tyrobp, Chrna6, Bcap29, Pde6a, Thrsp, Cenph, Col1a2, Gsta1, C1qb, Otor, Dhfr, Hbb-b1, Ficd, Rpl31, Kcnj14,
Pilra, Tubb6, Zfp60, Lactb2, Postn, Msmo1, Dsn1, Loxl1, Mip, Coq5, Birc5, Ckap2, Mnat1, P2ry12, Gli3, Cpa2, Krr1, Gabra2, Cdc45, Foxc1, Ripply3, Tnnt1, Rab4a, Zfp277, Cngb3,
Zfp605, Bkgd, Xrcc5, C1qa, Egr1, Smu1, Rin2, Ambn, Igfbp2, Neil3, Col1a1, Zfp120, Trim59, Eomes, Rita1, Med11, Pdgfra, Pole2, Tac1, Defa24, Nop10, Bambi, Gm17748, Oaf, Il11ra3,
Pnp2, Skap2, Erbb4, Mapk1, Gm14419, Trim35, Nr4a1, Pcdhb11, Comp, Ptf1a, Optc, Bmpr2, Cryba1, Fem1b, Ctss, BC147527, Col4a2, 1700088E04Rik, Tex52, Parp3, Dtl, Necab3, Fabp7, Ankrd26, Vwa5a,
Ly86

Down-regulated or lower (424):
Ttyh2 Atf5 Ppp5c Slc8a3 Msi1 Slc41a2 Wasf3 Cd99 Ppm1m DXErtd242e Pacsin1 Rnu7 Lrba Ehhadh Ccar2 Ndst1 Incenp Slc27a3 Tnpo2 Rell1 Auts2 Frzb Uty Clcn6 Uhrf1
Trak1 Cacna1f Rad23a Dnajc27 Pde2a Smn1 Hexd Pcsk2 Hspbp1 Sncb Gabrr1 Slc6a17 Wnk4 Sap18 Lfng Cryba2 Kcnab2 Clec7a Zfp385a Tubb2a-ps2 Susd2 Apc2 Selenow Tapbp Atf6b
Rrp7a Dscaml1 Ubr4 Vwa1 Cep250 Chodl Nfic Upf1 Slx1b Tead3 Rgl3 Dffb Proser1 Slitrk1 Gm3579 Coa3 Zfhx3 P4ha2 Msi2 Dnm1 Atcay Zbtb20 2610005L07Rik Gale Pcgf2
Pnoc Sart3 Fbxo42 Ptpre Prkag2 Vars1 Csnk1g1 Slc29a2 Scamp5 Pxmp2 Arid3b D030029J20Rik Cdk11b Entpd4 Nxph1 Ablim1 Aip Sf3a2 Ncor2 Fyco1 Stk11ip Ubqln4 Cluh Plekhf1 Ubl7
Notch1 Agap3 Acaca Stra6 Sigmar1 Tom1l2 Acr Usp20 Kcnk2 Inpp1 Smarca4 Nr1d1 Camta2 Dctn1 Maz Gm9983 Prph2 Hivep1 Git1 Wdr90 Spp1 Ift20 Prox1 5730493B19Rik Cygb
Gckr Sgsm3 Syt6 Pik3r1 Acin1 Kmt2c Ndel1 Nans Erbin 6430548M08Rik Gabrd Sap30bp Zfp688 Sobp Sipa1l2 Stat2 Zeb2 Gm20274 Wdfy3 Dmtn Sdc4 Cyp4f16 Raver1 Kif1a Supt6
Sult4a1 Abcc10 Limk2 Gstm4 Slc38a5 Otub1 Ung Sp2 Spen Efna2 Susd4 Pum1 Zfp395 Abtb1 Cltrn Elavl3 Adgrb1 Prmt2ip Acta1 Myo7a Slc10a3 Kat6b Wdr31 Ehd4 Cbln1
Rrp1 Per2 Slc38a1 Ess2 Cdh10 Tnrc18 Gipc1 Ambra1 D2Ertd93e AI596198 Tedc1 Tmcc3 Trpt1 Cc2d1a Atp6v0a1 Peg3 Gltp Plxnd1 Fhip1b Nomo1 Man1b1 Higd1b Xlr3b Svop Nell2
Rph3a Slc4a3 Recql4 Abca2 Pde6b Sdad1 Ring1 Os9 Ncdn Evc Hk1 Nxnl2 Top1mt Ift122 Tubb4a Pnn Exo1 Drd2 Ufsp1 Npr2 Spock2 Bcam Clasp1 Igf1r Cad
Brd3 S1pr3 Brap Usf1 Pcp4l1 Nup210 Slc16a3 Pltp Dlg4 Pcp2 Snx18 Hmbox1 Miip Ppara Wnk1 Ncln Ggnbp2 Ube2o Ybx2 Zfp932 Triobp Tctn2 Nfya Atp1a3 Rgs11
Ccne2 Wdr62 Runx1t1 Polr3gl Dvl2 Ripor1 Slc24a1 Slc25a42 Igf2bp1 Espn Thrap3 Tnnc1 Sema4g Agfg2 Pdlim4 Agap1 Prkg1 Rprd2 P3h3 Tyro3 Tmem53 Mrtfa Adcy6 Gzmm Ptpro
Atp9b Trp53 Gpt Sin3a Cryga Hpca C80068 Ddx3y Dpf3 Pecam1 Bach1 Cyfip2 Cyb5r3 Mapk8ip3 Palm Gdf10 Rabac1 Smtn Scn8a Pnkp Ap2a1 Tmco6 Pkp4 Vtn Rnf207
Myl6b Igsf9 Asic2 Safb2 Ap2s1 Niban2 Vps72 F630007L15Rik Bhlhe23 Akap1 Carmil1 5830417I10Rik Crygd Cend1 Cacng3 Dgkq Atf7ip Slc29a4 Erdr1x Surf6 LOC100048743 Cd68 2810043O03Rik Hsd3b7 Senp1
Cuedc1 Golga4 Sbno1 Ash1l Ddx6 Calml4 Igf2r Zfp423 Crygb Slc4a2 Pisd-ps3 Gm8096 Syt5 Arhgap20 Ahdc1 Rabgef1 Dst Mad1l1 Leng8 Pip4k2c Bbx Rs1 Aipl1 Adgrg1 A330033J07Rik
Rbl2 Rcvrn Lrrtm2 Sez6l Camk1g Gm12669 Ntpcr Tle2 Arhgef1 Nabp2 Sidt2 Cops6 Zbtb12 Atxn7 Plekhj1 Eif2s3y 4930432F04Rik Ogfr Mccc2 Pnpla6 Mapk6 Skic2 Ehmt2 Arpc4 Chrnb4
Pygm Ctr9 MGC7817 Kcnb1 Slc5a6 Syt13 Supt20 Gpsm3 Hook2 Coro1c Camk1d Dmpk Ppnr Irx5 Trpc3 Dnajb12 C79242 Pelo Synrg Cntn6 Rara Spag5 Pcsk1n Cdc25c Padi2
Ncoa2 Adam11 Eno2 Ube3b Zbtb47 Irx6 Tnrc6b Gria1 Dlc1 Tspan7 Srebf2 Nav2 Klhdc4 Bcl9 Slc25a35 Lmnb2 Opn1mw Rbm19 Camkv Ttc28 Cyth1 Mllt1 1810055G02Rik Mapre3
